# Purvalanol

Organism: Homo sapiens
Source: Harmonizome dataset DeepCoverMOA Drug Mechanisms of Action
Set type: drug perturbation
Association: gene-small molecule associations by differential expression of gene following small molecule perturbation
Measurement: protein expression by mass spectrometry

High expression (98):
- NR1D2 (nuclear receptor subfamily 1 group D member 2)
- ZNF91 (zinc finger protein 91)
- OMA1 (OMA1 zinc metallopeptidase)
- WDR24 (WD repeat domain 24)
- ADK (adenosine kinase)
- CAMTA2 (calmodulin binding transcription activator 2)
- DNAH1 (dynein axonemal heavy chain 1)
- HFE (homeostatic iron regulator)
- ZNF57 (zinc finger protein 57)
- USP43 (ubiquitin specific peptidase 43)
- AFF3 (ALF transcription elongation factor 3)
- PSEN2 (presenilin 2)
- ATF6B (activating transcription factor 6 beta)
- GPBP1 (GC-rich promoter binding protein 1)
- ZFP64 (ZFP64 zinc finger protein)
- ANKS6 (ankyrin repeat and sterile alpha motif domain containing 6)
- SCLT1 (sodium channel and clathrin linker 1)
- GEMIN2 (gem nuclear organelle associated protein 2)
- SYNGAP1 (synaptic Ras GTPase activating protein 1)
- AGFG2 (ArfGAP with FG repeats 2)
- PKHD1L1 (PKHD1 like 1)
- MIB2 (MIB E3 ubiquitin protein ligase 2)
- CASP9 (caspase 9)
- MSLN (mesothelin)
- ZSCAN29 (zinc finger and SCAN domain containing 29)
- GUSB (glucuronidase beta)
- C15orf61 (chromosome 15 open reading frame 61)
- TGFB1I1 (transforming growth factor beta 1 induced transcript 1)
- CCNQ (cyclin Q)
- ZNF544 (zinc finger protein 544)
- SYDE1 (synapse defective Rho GTPase activating protein 1)
- GVINP1 (GTPase, very large interferon inducible pseudogene 1)
- ATG4C (autophagy related 4C cysteine peptidase)
- PKD2 (polycystin 2, transient receptor potential cation channel)
- MOCOS (molybdenum cofactor sulfurase)
- ZFHX3 (zinc finger homeobox 3)
- KLHL8 (kelch like family member 8)
- BRWD3 (bromodomain and WD repeat domain containing 3)
- METTL9 (methyltransferase 9, His-X-His N1(pi)-histidine)
- TIMM10 (translocase of inner mitochondrial membrane 10)
- MISO1 (mitochondrial inner membrane subdomain organizer 1)
- PBX3 (PBX homeobox 3)
- ZC3H14 (zinc finger CCCH-type containing 14)
- CCDC77 (coiled-coil domain containing 77)
- PROSER1 (proline and serine rich 1)
- RASSF3 (Ras association domain family member 3)
- SPATA33 (spermatogenesis associated 33)
- TPGS2 (tubulin polyglutamylase complex subunit 2)
- TMEM184A (transmembrane protein 184A)
- CEP68 (centrosomal protein 68)
- JPT1 (Jupiter microtubule associated homolog 1)
- CCNG1 (cyclin G1)
- ZNF337 (zinc finger protein 337)
- RFXANK (regulatory factor X associated ankyrin containing protein)
- SLC6A17 (solute carrier family 6 member 17)
- FAM20C (FAM20C golgi associated secretory pathway kinase)
- ARHGEF39 (Rho guanine nucleotide exchange factor 39)
- RALGAPB (Ral GTPase activating protein non-catalytic subunit beta)
- NDEL1 (nudE neurodevelopment protein 1 like 1)
- TIMP3 (TIMP metallopeptidase inhibitor 3)
- CDK14 (cyclin dependent kinase 14)
- TMEM200A (transmembrane protein 200A)
- ZNF669 (zinc finger protein 669)
- FGF2 (fibroblast growth factor 2)
- SLC6A8 (solute carrier family 6 member 8)
- ERVK3-1 (endogenous retrovirus group K3 member 1)
- BLOC1S3 (biogenesis of lysosomal organelles complex 1 subunit 3)
- CCT6B (chaperonin containing TCP1 subunit 6B)
- RAB27B (RAB27B, member RAS oncogene family)
- MBP (myelin basic protein)
- MIDN (midnolin)
- ZBED5 (zinc finger BED-type containing 5)
- MCUR1 (mitochondrial calcium uniporter regulator 1)
- PPHLN1 (periphilin 1)
- ARHGAP44 (Rho GTPase activating protein 44)
- C5orf34 (chromosome 5 open reading frame 34)
- DOK1 (docking protein 1)
- CRLF1 (cytokine receptor like factor 1)
- BLOC1S2 (biogenesis of lysosomal organelles complex 1 subunit 2)
- SPAG17 (sperm associated antigen 17)
- CARD8 (caspase recruitment domain family member 8)
- APLF (aprataxin and PNKP like factor)
- PPTC7 (protein phosphatase targeting COQ7)
- IRF3 (interferon regulatory factor 3)
- MITD1 (microtubule interacting and trafficking domain containing 1)
- FBXW4 (F-box and WD repeat domain containing 4)
- FAM135A (family with sequence similarity 135 member A)
- TRPM4 (transient receptor potential cation channel subfamily M member 4)
- ABCA13 (ATP binding cassette subfamily A member 13)
- MED10 (mediator complex subunit 10)
- UBL7 (ubiquitin like 7)
- PTPRB (protein tyrosine phosphatase receptor type B)
- RBP1 (retinol binding protein 1)
- IGFBP2 (insulin like growth factor binding protein 2)
- GHDC (GH3 domain containing)
- HYCC2 (hyccin PI4KA lipid kinase complex subunit 2)
- RABGAP1L (RAB GTPase activating protein 1 like)
- NXT1 (nuclear transport factor 2 like export factor 1)

Low expression (97):
- INVS (inversin)
- ANKRD22 (ankyrin repeat domain 22)
- DUOX1 (dual oxidase 1)
- SYNE4 (spectrin repeat containing nuclear envelope family member 4)
- RAET1G (retinoic acid early transcript 1G)
- LARGE2 (LARGE xylosyl- and glucuronyltransferase 2)
- SATB2 (SATB homeobox 2)
- GMCL2 (germ cell-less 2, spermatogenesis associated)
- ACTBL2 (actin beta like 2)
- RUSC2 (RUN and SH3 domain containing 2)
- H2AC18 (H2A clustered histone 18)
- TP73 (tumor protein p73)
- CLASP1 (cytoplasmic linker associated protein 1)
- NSUN3 (NOP2/Sun RNA methyltransferase 3)
- MYL9 (myosin light chain 9)
- SLC35A4 (solute carrier family 35 member A4)
- HOXB4 (homeobox B4)
- TNFRSF1A (TNF receptor superfamily member 1A)
- KMT2C (lysine methyltransferase 2C)
- NAPEPLD (N-acyl phosphatidylethanolamine phospholipase D)
- STARD3NL (STARD3 N-terminal like)
- PLPP6 (phospholipid phosphatase 6)
- C8orf76 (chromosome 8 open reading frame 76)
- MDM2 (MDM2 proto-oncogene)
- FIG4 (FIG4 phosphoinositide 5-phosphatase)
- LMBRD1 (LMBR1 domain containing 1)
- WIPI2 (WD repeat domain, phosphoinositide interacting 2)
- ZNF518B (zinc finger protein 518B)
- ABCF1 (ATP binding cassette subfamily F member 1)
- MFSD6 (major facilitator superfamily domain containing 6)
- SOS2 (SOS Ras/Rho guanine nucleotide exchange factor 2)
- DPY19L2 (dpy-19 like 2)
- PAQR7 (progestin and adipoQ receptor family member 7)
- TDRKH (tudor and KH domain containing)
- TNNC2 (troponin C2, fast skeletal type)
- EIF2B4 (eukaryotic translation initiation factor 2B subunit delta)
- TRIM15 (tripartite motif containing 15)
- HAPLN3 (hyaluronan and proteoglycan link protein 3)
- HSP90AA4P (heat shock protein 90 alpha family class A member 4, pseudogene)
- SKIL (SKI like proto-oncogene)
- HSPH1 (heat shock protein family H (Hsp110) member 1)
- TNFRSF21 (TNF receptor superfamily member 21)
- PPP1R2 (protein phosphatase 1 regulatory inhibitor subunit 2)
- KLK7 (kallikrein related peptidase 7)
- ALG11 (ALG11 alpha-1,2-mannosyltransferase)
- CCDC138 (coiled-coil domain containing 138)
- SGMS2 (sphingomyelin synthase 2)
- CD320 (CD320 molecule)
- ARHGEF3 (Rho guanine nucleotide exchange factor 3)
- ARID5B (AT-rich interaction domain 5B)
- CD63 (CD63 molecule)
- IFIH1 (interferon induced with helicase C domain 1)
- LGALSL (galectin like)
- CDC42SE2 (CDC42 small effector 2)
- EPHA4 (EPH receptor A4)
- SLC67A1 (solute carrier family 67 member 1)
- LTBP1 (latent transforming growth factor beta binding protein 1)
- FSIP2 (fibrous sheath interacting protein 2)
- MED19 (mediator complex subunit 19)
- PABPC1 (poly(A) binding protein cytoplasmic 1)
- SLC2A13 (solute carrier family 2 member 13)
- ADGRG1 (adhesion G protein-coupled receptor G1)
- MFGE8 (milk fat globule EGF and factor V/VIII domain containing)
- ZFAND3 (zinc finger AN1-type containing 3)
- IP6K2 (inositol hexakisphosphate kinase 2)
- MCF2L (MCF.2 cell line derived transforming sequence like)
- GBA2 (glucosylceramidase beta 2)
- CINP (cyclin dependent kinase 2 interacting protein)
- SHLD2 (shieldin complex subunit 2)
- DTNB (dystrobrevin beta)
- SDCBP (syndecan binding protein)
- IQCE (IQ motif containing E)
- BTN2A1 (butyrophilin subfamily 2 member A1)
- FOXC1 (forkhead box C1)
- BRF2 (BRF2 general transcription factor IIIB subunit)
- ATXN1 (ataxin 1)
- PTTG1IP (PTTG1 interacting protein)
- RNF141 (ring finger protein 141)
- KCTD2 (potassium channel tetramerization domain containing 2)
- RABEP1 (rabaptin, RAB GTPase binding effector protein 1)
- PRXL2A (peroxiredoxin like 2A)
- ANO10 (anoctamin 10)
- KLHDC3 (kelch domain containing 3)
- USP19 (ubiquitin specific peptidase 19)
- EEIG2 (EEIG family member 2)
- SLC25A52 (solute carrier family 25 member 52)
- RPS6KA2 (ribosomal protein S6 kinase A2)
- B4GALT1 (beta-1,4-galactosyltransferase 1)
- CDC37 (cell division cycle 37, HSP90 cochaperone)
- CTDNEP1 (CTD nuclear envelope phosphatase 1)
- NDUFB3 (NADH:ubiquinone oxidoreductase subunit B3)
- LTAP1 (lipid transport auxiliary protein 1)
- ATP5F1E (ATP synthase F1 subunit epsilon)
- CYP2U1 (cytochrome P450 family 2 subfamily U member 1)
- GALT (galactose-1-phosphate uridylyltransferase)
- CAPN5 (calpain 5)
- ATG2A (autophagy related 2A)

Link: https://pubchem.ncbi.nlm.nih.gov/compound/448991
